Organism: Mus musculus
Source: Enrichr library RNAseq Automatic GEO Signatures Mouse
Set type: genes differentially expressed between conditions of a GEO RNA-seq study

Up-regulated or higher (250):
Hmgb1, Ntrk2, Tomm20, Med31, Cetn3, Nrn1, Hoxa2, Hmgb3, Fkbp3, Id4, Slc25a4, Spcs1, Mybpc3, Sox11, Scgb3a2, Ndufc1, Id2, Mpv17l, Dpm1, Fbxl13, Il15, Gm8113, Immp1l, Lep, 4930522L14Rik,
Btf3l4, Sbk3, Ldaf1, Mb, Cox7a1, Med30, Ckmt2, Acvr1c, Ecm2, Ms4a4d, CR974586.1, Maoa, C1qtnf4, Cfap68, Cxadr, Pfn2, Aldh6a1, Ndufc2, Rrad, Gm42715, Cyp2e1, Atp5pf, Plin1, Psma3, Ccdc17,
Lnpk, Uqcc5, Gp1bb, Fabp4, Ifrd1, Pcdhga8, Mat2b, Shisa2, Rmdn1, Ackr4, Cd24a, Rpl22l1, Cited2, Phyh, Bckdhb, Znhit3, Gm10175, Adipoq, Paip2, Rpl35a, Gm10401, Zfp386, Mpc1, Mterf4, Irak1bp1,
Gtf2a2, Dynlt2b, Klra8, Ctso, Uty, Cerkl, Jtb, Ca3, Clxn, Rps12l1, Ly96, Smim30, Spag16, Gm4767, Spata1, Klhl15, Pdp1, Ddit4l, Amy1, Nit2, Txndc17, Rps25-ps1, Hoxa5, Pts, Fam81b,
Dpysl2, Gm9843, GM21967, Nol7, Tm2d1, Slc26a10, Abcd2, Gm10288, AI593442, Akr1c14, Pln, GM9747, Rtraf, Lysmd2, Mgst1, Otud1, Zfp945, Rpl36a-ps2, Hmgn3, Gm10600, Sln, Ddb2, Gm6710, Bpgm, Sult1d1,
Clec2d, Sumo2, Tmsb15b1, Lsm5, Myl4, Pigp, Dusp14, Zfp708, Kcnj3, Hprt1, Pex7, Nox4, Edn1, Hba-a2, GM28048, Cirbp, Coxfa4, Hamp, H1f0, Bnip3, Cd46, Atp5mg, Gm21596, Armc10, Hoatz,
Lgals12, Lum, Pon1, Mycbp, Fmo3, Tnnc1, Tspan8, Atp5mk, Psmb1, Dcn, B3galnt1, Selenof, Lmod2, Ypel5, Hhip, Meox2, Smim19, Sntn, Retn, Chpt1, Sumo1, 2310009B15Rik, Slc16a7, Tmem45b, Omd,
GM11518, Rps23, Bche, Rxylt1, Rdh10, Zcrb1, Clec12b, Fgf7, Commd2, Ddc, Cox16, Etfbkmt, Hbb-bt, Rpa3, Sh3yl1, Tafa5, Rgs2, Ogfrl1, Tdp2, Cnbp, Sat1, Hbb-bs, Tmeff1, Fam174a, Lpar3,
Etfrf1, Gm13092, Efhc2, Aspa, Rbm3, Paqr9, Cetn4, Enkur, Chchd7, Bbof1, Smim10l1, Btg3, Chchd1, Rps7-ps3, Cox6c, Epcam, Igha, Mlf1, Tpt1, Myoz2, Clec1b, Commd3, Zfp784, Wfdc16, Arxes2,
Pgrmc1, Sptssa, H3f3b, Fgfbp3, Gstt2, Slc4a1, Aass, Trappc6b, Gm43720, Lrrc3b, Sox17, Eif2s3y, Gm21244, Sox2, Gm4459, Smpx, Thrsp, Ppbp, Mplkip, Gm7206, AC152063.15, Saxo2, Alas2, Cfap69, Zfp433

Down-regulated or lower (250):
Gja5, Foxo3, Pax5, Myof, Fam107a, Arid5b, Polr1a, Banp, Plat, Ighm, Gm12346, Mbd1, Hsp90ab1, Heyl, Rapgef5, Wdfy2, Lama1, Dpp9, Flnb, Il6st, Pprc1, Htt, Hdlbp, Itga7, Aff1,
Adamtsl2, Spib, Vps13d, Adnp, Fcmr, Actn4, Sf3a1, Peak1, Olfm2, Wdfy4, Rassf2, Itga11, Galnt10, Stab1, Muc4, Cxcr5, GM9864, Gm12250, Ciita, Creb3l2, Luzp1, Cilp, Ksr1, Chst15, Kirrel1,
Arhgef10, Adamts15, Cep85l, RP23-145I16.3, Ndst1, Fcgr2b, Cttnbp2nl, Zfp646, Pcdhga9, Disp2, Kat6a, Limk1, Pcdhga11, Itsn1, Siglec1, Epg5, Lrp2, Zmiz1, Myrip, Plxna4, Uggt1, Gm20422, Cdk5rap2, Mtcl2, Zfp366,
Btbd7, Krt79, Dhx8, Hspg2, Dnmt1, Ankrd11, Bptf, Nup210, Samd5, Tcof1, Plxna1, Kmt2a, Scube2, Arrb1, Bcl2l1, Kdm5c, Hivep1, Stip1, Rin3, Kcnn3, Hectd4, Erc1, Farp2, Spen, Map3k3,
Sec16a, Ep400, Ly6d, Atp7a, Itga6, B3gnt2, Blk, Col6a1, Syk, Sms-ps, Nfkb2, St3gal1, Niban3, Sh3pxd2b, Arhgap31, Tlr9, Myo7a, Lrrc59, Vwf, Tgm2, Mlec, Smarcc1, Mast4, Ikzf3, Srcap,
Fads2, Pcdhgb5, Il4ra, Pakap, Micall1, Herc2, Rad54l2, Mdn1, Lamc2, Nacc1, Zfp618, Mfsd2a, Ston1, Pdia5, Hipk2, Sstr4, BC068281, Zbtb40, Lrp5, Rbm14, Ctif, Sntb1, Sorcs2, Serpina3f, Bdkrb2,
Kif13b, Adar, Capn15, Lrg1, Cdh13, Ccdc93, Mast2, Dgkh, Csf2rb, Huwe1, Lyve1, Slc6a2, 5830417I10Rik, Ece1, Gm4202, Chil4, Hspa8, Krt80, Col6a2, Hkdc1, Anpep, Pml, Adamts9, Sh3pxd2a, Myh9,
Glg1, Flt4, Trp53i11, Dysf, Mrip-ps, Lamb1, Itgax, Slc8a1, Heatr5b, Capn11, Adgrl2, Ncoa3, Trpc2, Gm9755, Hsph1, Cyb561a3, Itga5, Nav1, Smarca4, Fn1, Eif4ebp2, Lama3, Slx4, Il2rb, Dchs1,
Clca1, Psme2b, Card11, Zfp592, Marco, Dock1, Foxn3, Dst, Exoc4, Tinagl1, Csf2rb2, Tbc1d22b, Hyou1, Crkl, Notch1, GM20425, Gemin5, Cdc42bpb, Vps13c, Ap3s1-ps1, Camsap1, Gpnmb, Rnf213, Ptgs1, 2900026A02Rik,
Gm13292, Col28a1, Lhx6, Szt2, Amotl1, Extl3, Ppp1ccb, 9930111J21Rik1, Dock2, Slc25a30, Slc24a4, Cd22, Pik3ap1, Gm14048, Map4k1, Prdm2, Synpo, Plvap, Thbs1, Npr3, Map4k4, Lcor, Pcdhga10, Jade2, Ubr4

Set: Col6A1 Mouse Lung GSE135667 1
Study: GSE135667
